Organism: Homo sapiens
Source: Harmonizome dataset Tahoe Therapeutics Tahoe 100M Perturbation Atlas
Set type: drug perturbation
Association: gene-drug perturbation associations by differential expression of gene following drug perturbation
Measurement: gene expression by RNA-seq

Increased expression (100):
- MT2A (metallothionein 2A)
- GAPDH (glyceraldehyde-3-phosphate dehydrogenase)
- AKAP12 (A-kinase anchoring protein 12)
- IGFBP3 (insulin like growth factor binding protein 3)
- EIF1 (eukaryotic translation initiation factor 1)
- RPS8 (ribosomal protein S8)
- RPS6 (ribosomal protein S6)
- HLA-B (major histocompatibility complex, class I, B)
- RPS3 (ribosomal protein S3)
- RPL37A (ribosomal protein L37a)
- B2M (beta-2-microglobulin)
- HLA-A (major histocompatibility complex, class I, A)
- FAM107B (family with sequence similarity 107 member B)
- RPL35A (ribosomal protein L35a)
- COXFA4L3 (cytochrome c oxidase associated subunit FA4L3)
- RPS17 (ribosomal protein S17)
- LOC102724023 (glutamine amidotransferase class 1 domain containing 3B)
- RPL19 (ribosomal protein L19)
- CALM1 (calmodulin 1)
- FTL (ferritin light chain)
- RPS12 (ribosomal protein S12)
- RPS19 (ribosomal protein S19)
- RPL36 (ribosomal protein L36)
- RPS27 (ribosomal protein S27)
- KTN1 (kinectin 1)
- NDRG1 (N-myc downstream regulated 1)
- PPP3CA (protein phosphatase 3 catalytic subunit alpha)
- LDHA (lactate dehydrogenase A)
- RPL31 (ribosomal protein L31)
- STC1 (stanniocalcin 1)
- RPS21 (ribosomal protein S21)
- RPL37 (ribosomal protein L37)
- GOLGB1 (golgin B1)
- ASTN2 (astrotactin 2)
- BRD2 (bromodomain containing 2)
- RPS29 (ribosomal protein S29)
- COX4I1 (cytochrome c oxidase subunit 4I1)
- GOLGA4 (golgin A4)
- TPI1 (triosephosphate isomerase 1)
- RUNX1 (RUNX family transcription factor 1)
- ANGPTL4 (angiopoietin like 4)
- GPRC5A (G protein-coupled receptor class C group 5 member A)
- BNIP3L (BCL2 interacting protein 3 like)
- RPL26 (ribosomal protein L26)
- CCL5 (C-C motif chemokine ligand 5)
- RPL34 (ribosomal protein L34)
- LGALS1 (galectin 1)
- RPS2 (ribosomal protein S2)
- TAPBP (TAP binding protein)
- S100A11 (S100 calcium binding protein A11)
- CAVIN1 (caveolae associated protein 1)
- RPS13 (ribosomal protein S13)
- PRRC2C (proline rich coiled-coil 2C)
- RPS10 (ribosomal protein S10)
- PSMA7 (proteasome 20S subunit alpha 7)
- TIMP1 (TIMP metallopeptidase inhibitor 1)
- RPL32 (ribosomal protein L32)
- FTH1 (ferritin heavy chain 1)
- APLP2 (amyloid beta precursor like protein 2)
- RPL11 (ribosomal protein L11)
- ITGA2 (integrin subunit alpha 2)
- PYGL (glycogen phosphorylase L)
- RPL13A (ribosomal protein L13a)
- RPL18 (ribosomal protein L18)
- DHRS7 (dehydrogenase/reductase 7)
- RACK1 (receptor for activated C kinase 1)
- VIM (vimentin)
- PFN1 (profilin 1)
- EIF4G2 (eukaryotic translation initiation factor 4 gamma 2)
- SFTPA2 (surfactant protein A2)
- CDCP1 (CUB domain containing protein 1)
- IL6 (interleukin 6)
- EIF2AK1 (eukaryotic translation initiation factor 2 alpha kinase 1)
- RPL12 (ribosomal protein L12)
- RPS23 (ribosomal protein S23)
- ARHGAP26 (Rho GTPase activating protein 26)
- CYP24A1 (cytochrome P450 family 24 subfamily A member 1)
- MT1F (metallothionein 1F)
- RPL28 (ribosomal protein L28)
- HIVEP2 (HIVEP zinc finger 2)
- CYP1B1 (cytochrome P450 family 1 subfamily B member 1)
- RPL7 (ribosomal protein L7)
- DDX24 (DEAD-box helicase 24)
- ATF4 (activating transcription factor 4)
- MSN (moesin)
- BASP1 (brain abundant membrane attached signal protein 1)
- GBE1 (1,4-alpha-glucan branching enzyme 1)
- SRGN (serglycin)
- RPL27 (ribosomal protein L27)
- IFITM3 (interferon induced transmembrane protein 3)
- TMED9 (transmembrane p24 trafficking protein 9)
- STC2 (stanniocalcin 2)
- CLU (clusterin)
- SLC25A3 (solute carrier family 25 member 3)
- MORF4L2 (mortality factor 4 like 2)
- EFNA1 (ephrin A1)
- INHBA (inhibin subunit beta A)
- PITPNC1 (phosphatidylinositol transfer protein cytoplasmic 1)
- CITED2 (Cbp/p300 interacting transactivator with ED-rich tail 2)
- RPS14 (ribosomal protein S14)

Decreased expression (100):
GRAMD1B, ROBO2, TXNRD1, TM4SF1, PM20D1, PDE4D, HSPA5, TFPI2, PABPC1, ZFAND3, MKLN1, FGB, ITGB1, RTN4, ERO1A, THSD4, ERBIN, RERE, LANCL1, BICC1, EEF2, DYNC1H1, ZNF207, SEMA3C, USP3,
WDR43, PRKDC, CYRIB, DENND4A, PTK2, RHEB, RPS4Y1, UBC, MAML3, PKM, MCL1, ADGRG6, KHDC4, RAD21, PSMD14, AP2B1, CRIM1, NFAT5, NEGR1, XRCC5, PDE8A, ANKRD28, ECT2, FBXO11, TBL1XR1,
APP, WWOX, CHN1, HNRNPA2B1, LRPPRC, UBR5, SEMA3A, USP34, OLA1, DOCK4, TPD52, HSP90B1, TNPO1, AK1, VMP1, EIF3H, PARD3, RASAL2, TRIO, EFNA5, COG5, SLC7A11, ZNF292, YWHAZ, AHR,
EIF4A1, MBNL1, THBS1, YAP1, FAM168A, TOP2A, AHNAK, NAV3, MARCHF6, SPAG9, CMIP, FXR1, NPM1, PUM2, RPS27A, SRGAP1, TFG, GNB1, RBM39, MIS18BP1, TMEM131, PUM1, YME1L1, MORF4L1, BIRC3

Gene list: AZD-7648_NCI-H2030
AZD-7648 perturbation in NCI-H2030 cell line (Tahoe Therapeutics)
